succinylcholine-chloride
Homo sapiens, Harmonizome dataset LINCS L1000 CMAP Chemical Perturbation Consensus Signatures

Set type: small molecule perturbation
Association: gene-small molecule associations by differential expression of gene following small molecule perturbation
Measurement: gene expression by L1000 assay

Increased expression (257):
TIAM1, GSTZ1, CDCA4, CARMIL1, HERC6, BACE2, DYNLT3, C2CD2, SMOX, RGSL1, PSMD1, CIAO3, ZNF335, ITIH5, CASP7, PAFAH1B2, SHROOM2, IKZF1, LTBP1, HPS6, PIN4, ADA, CDC20, NME1, JADE3,
MX1, RPL32, IFIT5, RASAL1, HACD1, CCNE1, HSPA8, ITSN1, NDST3, IFI6, CDIP1, APOO, NCS1, KMT2A, RPL4, SELP, LTB, KDM3A, GAL3ST4, SDC4, TMSB10, STAM, ZKSCAN3, EFR3B, TCTN3,
CRNKL1, KCNQ2, CD40, RCL1, GPR161, CD40LG, GNB3, WBP4, MFSD12, AHSP, USP18, KATNIP, NEO1, ROBO1, TRAF1, BCL11B, APBA3, MINPP1, NHLH1, PLCL1, FOXK2, UBAC1, ZSCAN18, KCNH2, NFRKB,
RAI2, VWA5A, SLC4A1, ZNF710, SDC3, IFI44L, ID4, BCL9, TRAT1, RPS4Y1, DNAH2, L1CAM, UBE2O, LAMP3, XAF1, AGO2, OLFM1, KIAA0753, HOXB5, RBM10, TFCP2L1, IFIT1, IFIT3, USP7, USB1,
TRAPPC10, CYP1B1, GALNS, DLL3, NKAIN1, CSRP2, TENM3, ABTB2, NUP85, SERPINB9, LGI2, PROP1, GPC4, TNC, NACA, PITPNB, DUOX1, HNRNPM, SNCG, RPL21, TRAF2, NDST4, ADCY2, FRMD8, RBBP7,
S1PR1, TTC23, STARD5, POPDC3, NUDT9, EFNA1, RPL8, HAUS5, HDC, ALDH7A1, CPA4, TRIM32, PRPF4, HS3ST2, JAM2, RAB11A, HOXC10, RXRG, PRRG1, RFPL3, DIDO1, SYT17, CHD3, H2AX, NCAPD3,
RPL38, SLC35G2, UTP18, TRPV1, SHISAL1, CST6, RAPSN, ZNF331, LILRB5, CD1E, RPS3A, ZNF85, CPNE7, KEL, ISYNA1, CD82, FEN1, CDKN1B, PASK, LUC7L, SLC39A2, SLC35C1, NME7, TBC1D16, RARB,
ARL3, NOTCH1, MAPK11, MEAK7, ZNF8, FSD1, CPA3, AHNAK2, CCR7, KCTD15, RLBP1, CHGA, EMC9, CCNJ, PF4, EDA, HBD, APOL2, SNAPC4, PSMD7, CMKLR1, TAL1, NELL1, MXI1, CYP4B1,
PRPS2, CD96, ID3, MREG, IFI44, BIN3, CA5B, BTG3, MRTFB, TXNDC9, RPL39, UBQLN2, RPRM, USP11, FOXG1, CHST10, FBXL18, ADAM19, BMERB1, TAC3, SLIT1, INTS14, HOXD11, OR7C2, C14orf132,
DSE, GSPT2, GOLM1, SRGAP3, ZMAT4, LINC01260, COBLL1, MACROH2A2, BFSP1, PDCD6, AOC3, CIB2, HMBS, GGT5, TBC1D1, CRLF1, OTUB1, AP3B2, ANKHD1, ZSWIM8, ADH1B, ANAPC15, WNT5B, TTI2, LZTS1,
LRRC42, ZNF415, HUWE1, INSL4, EOGT, BCKDHB, NME4

Decreased expression (341):
E2F2, C2CD5, P4HTM, PPARG, CEP57, AKAP4, PCDHA2, HSD17B11, IARS2, NPRL2, EIF5, TNN, INPP4B, APBB2, MAP7, HMGCS2, LSM5, RPGRIP1, FGF13, MORC1, MYBPC2, KCND2, GPR22, ACAA1, NAA16,
SERPINI2, MYL3, DDX43, PLAAT3, MAGEC2, CD33, TRDN, PIWIL1, ENTPD3, ATP1B4, DAZL, SYTL2, LRRC31, NCF1C, IL12RB1, XIAP, SPCS1, DIAPH2, UBE2D4, EXOSC1, RAB29, THUMPD2, PARP8, HTR1F, PTP4A3,
DDX42, CACNG5, ABCC6, SORBS2, TYRP1, AFF3, TRMT9B, C11orf21, ZPBP, ST6GALNAC2, TMEM62, RNF17, AK5, ARF4, ZBTB33, PYCARD, MAP3K13, SLC43A1, RMND1, TEX264, GOLGA8H, ALCAM, SNRPN, TAS2R10, GUCY1B2,
CHIC2, LINC02249, SLC13A1, PSTPIP1, KISS1, MRPL36, DEFA6, PPP1R3A, SLC22A13, CYP7A1, IRAK4, MSRB1, PLSCR3, TSBP1, PPFIBP1, ZNF37BP, BRDT, TSKS, KLHL41, CDR1, SLC5A12, DNAJC22, MTSS1, IFRD1, MSH4,
GPR85, BIK, CHM, ADI1, PRPS1L1, TCEAL1, RALGPS2, DGKI, MATN1, GABRA6, SCGB2A2, CAPN2, FCER1G, SLC25A36, DCAF13, SPACA1, ANKRD53, MYOZ2, MYD88, TRIM24, SIRAL2, ZDHHC3, UGT2B28, TNFSF12, TRPC2,
SYNPO2L, MYLK3, COL15A1, SPP1, PLA2R1, TCAP, MIA2, SPICE1, KHK, GSTA3, PRDM9, CYB561D2, THOC7, WAS, HTR1E, DDX4, PAX4, WASHC4, ADAM5, TM2D3, PAPOLB, ITGB2, KLF4, SPINT1, SLC9A7,
DPYS, OPLAH, RAVER2, GTF3A, GABRA3, GALNT3, MYH7, BMPR1B, DPY19L1P1, KIF20A, ACTL7B, MYOZ1, CALB1, SUCLG2, PWAR5, SRD5A3, PGCKA1, KRT84, IHH, SPTB, HERC3, GCM1, CASQ1, ICAM2, MROH9,
KCNS3, KRT7, ACSBG2, BCAT1, RNF167, MYOT, INS, MAP3K1, PLSCR4, VHL, TEC, STIMATE, S100A4, ECEL1, DYM, GPR162, PER3, DCLK1, CABP2, TNNC2, XIC, NME6, HLA-DOA, ZNF460, XYLB,
COQ8A, CACNA1G, RIT2, HNF4A, INTS13, TMEM134, AMPD1, CRACDL, ACHE, MYH2, PARD6B, TNNI1, TNFSF13, HDHD5, FLT3, GPD1L, RPA4, PRKG1, LRP2, FAAH, CLEC11A, PROX1, DNAI1, FAM174C, DNAJC4,
CADPS, RS1, EHHADH, P2RX4, TAS2R4, GLRB, CT62, ACOXL, CACNA1D, MB, PNMA2, PTPN18, FBXO40, TRMT44, ELF2, PTGDR, CFAP68, SERPINA1, NOX4, KCNJ3, S1PR2, HSD17B2, SIRT3, SLC22A6, RFX7,
TASL, MYLIP, ELOA2, EGF, APH1A, STC2, CXCL12, NKG7, ETFDH, SERPINB1, AMDHD2, MS4A4A, HELZ, STAMBPL1, MAST4, PNLIP, ACTA2, CACNA2D3, OR7C1, CPA1, CGREF1, MYH1, CRISP3, BRCA2, SHCBP1L,
MTMR11, ANGPTL2, PLAC1, PTDSS1, ABHD6, MYF6, SLC17A4, PELI2, INPP5B, TACR1, RAB27B, LTK, UBQLN3, CASP4, SOX5, ADAM3A, ODF1, RAP2B, MAFK, LDHC, ESM1, ZNF556, ATP6V0E2, CSN3, GLP1R,
IL20RA, HP, CDHR5, CLDN9, GRM1, FUT6, GABRR1, LILRA2, GRAP, RNF7, LAG3, YTHDF2, GGT1, PDE1B, TFF2, CUBN, TBX1, DPYSL2, POU3F4, NRAP, ABHD14A, CYP4F11, OR7A17, SOCS7, CDC14A,
MMRN1, NR1I2, NR3C1, SKAP2, TSC22D2, SLC4A8, PODXL, MAP4K3, KIF1C, TFF1, MMP27, PPFIA4, CDHR2, PHF7, UQCRC1, CXCR4
